# SCAMP3

Organism: Homo sapiens
Source: Harmonizome dataset LINCS L1000 CMAP CRISPR Knockout Consensus Signatures
Set type: gene perturbation
Association: gene-gene associations by differential expression of gene A following perturbation of gene B
Measurement: gene expression by L1000 assay

secretory carrier membrane protein 3. This gene encodes an integral membrane protein that belongs to the secretory carrier membrane protein family. The encoded protein functions as a carrier to the cell surface in post-golgi recycling pathways. This protein is also involved in protein trafficking in endosomal pathways. Two transcript variants encoding different isoforms have been found for this gene.[provided by RefSeq, May 2011] (NCBI Entrez Gene Database, 10067)

Increased expression (249):
SCGB2A1, IFI27, CCN2, DKK1, KRT23, MME, KLK10, ZDHHC6, CLIC5, GABRP, TGFBR2, TNFSF10, ANXA3, SIRT3, MT1E, MAMLD1, DEFB1, CA2, TACSTD2, CRYAB, MX1, KLK5, IFI6, ASS1, RGCC,
CXCL8, KLF6, TNIP1, IFI44, IFIT3, KLK7, PELI1, DNAJA3, SAT1, SSR3, EPCAM, MAOB, ISG20, PLAU, IFI44L, SNCA, IFIT1, ABLIM1, KLK6, SCGB1D2, MRPS16, MT1G, AOC1, CLDN8, FAM107A,
CCDC6, GALNT6, TUBB2A, RAB11FIP1, HSPA1A, ATF3, GSTP1, PUF60, MXI1, FZD6, MT1H, MT1HL1, NT5E, MT2A, EIF2S3, AZIN1, SCARB2, PLK2, ITGA6, DHRS2, SERPINA5, WSB1, ABCG2, CD40, MYBPC1,
IL6ST, VTCN1, BTG1, F2RL1, TM9SF3, EIF5, GPRC5B, POPDC3, NAV3, EXOC5, ALCAM, AZGP1, TSPAN8, PLEKHF2, CHMP1B, TPD52, ANO10, SLPI, ALOX15B, SPON1, PMAIP1, KLK11, CASP2, IER5, NUDT4,
KLK8, LCN2, CHST15, FOLR1, SLC17A5, MYRF, MUC16, MT1F, MICB, BAG3, CALB1, SMAD3, CDKN1A, ZNF91, FAM171A1, MNAT1, GHITM, PSTPIP2, MYOF, CALCRL, ZNF706, TNNT1, ATP6V1H, CYP4B1, TRIM22,
MSMB, MRPL19, GJA1, RFTN1, SNX11, LY75, ARMCX1, BLVRB, IRF7, EGR3, MET, DUSP11, APOD, PODXL, LGALS3, PITX3, SCNN1A, ADIRF, EPAS1, IL1R1, RRAD, DPP4, TANK, BIN1, LTF,
RGS20, PDE4B, ATP6V1C1, MYOT, RNASE1, AREG, ACOT9, PRPF4, MECOM, IL15, CPM, ADAM10, MSLN, IFIT2, C21orf91, ANXA2, PTPRO, SLC2A10, AKR1C3, MRPS28, SLC7A11, H2BC5, BIK, PRSS23, TTN,
MYL2, SGCE, ARHGAP29, CLDN10, SPR, DCBLD2, EZR, CARMIL1, RAB8B, ANXA11, HTRA1, DUSP3, AFTPH, RTP4, CKM, GAS6, NOLC1, PDCD4, SCGB1A1, CNTN1, KDM5A, RCBTB2, LEPROT, BTG2, RRAS2,
BTG3, MDK, RELB, MAP1LC3B, NAT1, TMPRSS4, SLC15A2, RBMS1, SAMD9, DNMBP, MYL1, MARCHF5, PRNP, KPNA4, MVP, RIPK2, ALB, RTN2, CRABP1, TFAP2C, COL8A1, DOCK9, FLRT3, PERP, PDP1,
KLF5, KRT7, ALDH1A3, PLIN2, SOX9, ZMAT3, SEC14L1, TIMM22, TNNI1, RND3, SERPINB8, SLC12A2, GPR137B, TUBA4A, SULT1C2, TMC5, CSRP3, H1-0, GAB2, SLC39A9, TMOD3, CAVIN2, NES, HOMER1

Decreased expression (249):
SYNGR3, POLG2, ITM2A, SERPINF1, MAGEA3, TOX3, RGS5, FGL2, FASN, BEX1, RAPSN, SNX10, PRKACB, GNAS, AKR7A2, ASPN, FGFR3, NTS, SPINK2, HMGB3, NELL2, PRAME, ENO2, CCL19, JMJD6,
PGAM1, GZMK, MAGEA12, CST3, RNF130, CEBPA, GNG11, SFN, AQP3, GZMB, HOPX, TSPAN13, GCH1, INSIG1, SLC6A8, KANK2, DPYD, HAMP, COXFA4L2, DNMT3A, MAOA, NUDT11, NRN1, TYROBP, GOLGA8A,
CD320, S100A9, HP, PRF1, OPN3, OLFM1, MAP7, AGR2, SEPTIN6, S100A7, TMEM255A, DHFR, DCXR, TAF15, FYB1, RTN1, WASF1, LAMA4, LRP1, TMEM47, RPA1, SPARC, CD14, NETO2, UAP1,
CHGB, TMX4, GZMA, PSIP1, SCD, ZEB2, PLTP, SLC25A1, SLC27A5, AKAP7, PRODH, FAM216A, ACACA, PTTG1, KRT13, PACSIN3, PCSK1, TARDBP, KCNS3, MMP9, TIMELESS, ATP8A1, COL15A1, CD84, KIF1A,
PRKCB, SIDT2, LTA4H, PDGFRL, KLHL23, GUSBP3, PNMA2, LGR5, CTPS1, GCHFR, HOXC6, NOVA1, GOLGA8H, AKR1B1, PMP22, STEAP3, CD2, SERPINB6, VKORC1, GALNT2, CYFIP2, DEK, UNC119B, CDC25B, RPA3,
FADS1, PLOD2, CEACAM6, KCND3, PITX1, GATA2, FAM13A, DDHD2, SNHG14, VLDLR, NUSAP1, FAM30A, CCNB2, KCNN2, FAM8A1, IL2RB, SV2A, AOC3, PRKAR1A, FCER1G, ESPL1, BCOR, KLRK1, TTC28, NUPR1,
RACGAP1, RCAN2, KIF20A, TFF3, ITGA4, CDH2, GZMH, PSRC1, IGFBP1, GALNT11, PBX1, NDRG1, RTN3, CHD1L, NUDT1, GRAMD4, PCGF2, CD99, FABP6, AHNAK2, PRUNE2, SMARCA1, TRIM28, DNM1, ICA1,
F12, LBR, PEG3, PLCB3, CBX5, COL21A1, MPHOSPH9, TLN1, AARS1, SLC37A4, MATK, GSTA4, GUCY1A1, QDPR, C1QTNF3, PTP4A2, ICMT, NDN, SLC25A14, CACNA2D2, ITGAL, CD3D, SSBP2, NPY1R, SPEN,
ELOVL6, PTK2, FGG, DEGS1, GYG2, PITPNC1, ENO1, MAZ, GINS1, CBS, HNRNPA1, GFOD3P, YKT6, ELOVL5, MTARC1, NR0B1, CDC45, KIAA0930, ELP1, BCLAF1, MRPL12, SLC3A1, SNX7, AMD1, SUN2,
KIT, SHOX2, NEFH, ITGB2, FABP1, CSAD, AGT, EIF4G3, DMBT1, BCHE, RNASE6, CST7, SLC27A2, POLD2, CHKB, TPI1, ITGB3BP, PPP1CC, SERPINA3, TBCB, APMAP, C6, PGM1, IGHMBP2

Link: https://ncbi.nlm.nih.gov/gene/10067
